Gene set: A549 CYC116 10UM 24H
Species: Homo sapiens
Database: Enrichr library Sciplex Drug Perturbation Signatures 2025
Set type: genes differentially expressed after treatment with a drug or compound
Resource: https://jaspar.elixir.no/

Up-regulated or higher (500):
ABCC1 ABCC2 ABCC4 ABCG2 ABTB3 ACACA ACAD10 ACSS2 ACTN1 ACYP2 ADGRG6 AFF4 AGFG1 AGO3 AHCYL2 AHI1 AHNAK2 AKR1A1 AKR1B1 AKR1C1 AKR1C3 ALCAM ALDH1A1 ALDH3A1 AMMECR1
ANP32A ANTXR1 ANXA1 ANXA4 AOPEP AP1S3 AP3B1 APLP1 ARB2A AREG ARHGAP12 ARHGAP18 ARHGAP32 ARHGAP35 ARID2 ARL15 ARL4C ARMH1 ASAP1 ASPH ASTN2 ATF7IP2 ATG16L2 ATG5 ATP6AP2
ATP6V0E1 ATP7A B4GALT5 BABAM2 BAIAP2L2 BCAP31 BCAR3 BCAS3 BCL2L1 BCL6 BFAR BID BLTP3A BPNT2 BTBD16 BTG1 CA12 CADM2 CALR CAMK2D CASC3 CASK CBFA2T2 CBR4 CCDC14
CCDC91 CCND3 CCNK CCSER2 CCT3 CD44 CD63 CD81 CDC42BPA CDC50A CDIN1 CDK6 CDPF1 CEACAM1 CEMIP CFLAR CHD6 CHST11 CIAPIN1 CLCN5 CLEC16A CLU CMIP CMTM8 COL18A1
COL4A5 COL5A2 CORO1B CPEB4 CPPED1 CPSF2 CRTAP CRTC1 CTNNB1 CTSL CUEDC1 CUTC CYB5B CYP1B1 CYP24A1 DCAF6 DDB2 DENND5B DGKD DHCR7 DHRS3 DHX33 DHX57 DIS3L2 DKK1
DNHD1 DNM2 DNM3 DOCK9 DSTN DTX2 DZIP3 EDA EDF1 EEIG1 EFTUD2 EGLN1 EHMT1 EIF1 EIF3I EIF4G3 ELF3 EMC10 ENOX2 ENSA EPAS1 EPB41L1 EPB41L4A EPHB4 ERBIN
ERC2 ERN1 ERP29 EVA1C EVI5 EXOC4 EXOC6B F2RL2 FADS2 FAM107B FAM120A FAM168B FAM199X FASN FBN2 FBXO11 FBXO22 FBXW11 FBXW8 FDFT1 FDPS FDXR FGD4 FHIT GAB2
GALNT1 GALNT10 GALNT18 GCLC GCLM GCNT2 GFOD1 GIGYF2 GIT2 GLIS3 GNAQ GOLGA1 GPC1 GRB2 GSK3B GTF2IRD1 HAVCR1 HECW1 HERC4 HEXA HIPK2 HMGCS1 HNRNPLL HOXB3 HSD17B14
HUWE1 IARS1 IFT54 IFT81 IGFBP4 IGSF11 IKBIP IMMP2L INHBB INSIG1 ITGA2 ITGA3 ITGB5 KANSL1 KANTR KAT6B KATNBL1 KCNMA1 KIF13A KIF3C KIFC3 KLHL5 KRT18 KRT19 KRT8
KYNU LDLR LHFPL2 LIN7A LPGAT1 LPIN1 LRBA LYN MACROD1 MAML3 MAP1B MAP3K21 MAP3K8 MAPKAP1 MARCHF6 MBNL1 MDM2 MEA1 MEIS2 METTL15 METTL8 MFF MGST1 MICU1 MIPEP
MLEC MLXIP MORC4 MPG MRPL57 MRPS34 MSH3 MSI2 MTCL1 MTFR1 MTMR2 MUSK MYO10 MYOF N4BP2L2 NAGLU NAMPT NAT14 NBAS NCOA7 NDUFAF6 NECTIN2 NEK9 NFAT5 NFIA
NIBAN2 NKAIN3 NPAS2 NPRL3 NQO1 NR2C1 NR2E3 NR3C1 NRCAM NRG1 NRP1 NSD1 NSD3 NTHL1 NTRK3 NUCB2 NUDT6 OGDH OPA3 OSBPL1A OSGIN2 OSMR PABPC1 PACSIN2 PALLD
PAN3 PAPPA PARD3 PARD3B PARP4 PBX1 PCCA PCDH9 PDE4D PDE6D PDE7B PDGFD PEAK1 PFN1 PHLDA3 PHLPP1 PIGF PLCD3 PLCH1 POF1B POLR1D PPARG PPFIA1 PPM1H PPP3CA
PRAG1 PRDX1 PRKX PRMT2 PRMT3 PRNP PROCR PRSS23 PRTG PRXL2A PTPN11 PTPRA PTPRJ PTPRM PUM1 RAB10 RABGAP1 RALGAPA2 RARS2 RBFOX3 RBM15 RBM20 RBM47 RBMS1 RBPMS
RC3H1 RDH11 REL RERE REV3L RFX7 RHOT1 RNF170 RNF43 RNLS RORA RPAP3 RPL27 RPL37A RPL38 RPLP0 RPRD2 RPS19 RPS2 RPS4X RRAGB RTN3 S100A4 SAMD5 SATB2
SCAPER SCD SDCCAG8 SELENOF SERF2 SERPINE1 SFT2D2 SGCD SLC12A2 SLC23A1 SLC25A13 SLC25A2 SLC35E3 SLC35F3 SLC38A6 SLC41A2 SLC45A4 SLC49A4 SLC4A7 SLC6A6 SLC7A5 SLC7A6 SLC9D1 SLK SLMAP
SMAD3 SMIM44 SMYD3 SNX1 SNX4 SOCS6 SORT1 SOX4 SPATA17 SPATS2L SPOP SPTBN1 SQLE SQSTM1 SREBF2 SRGAP2 ST3GAL5 STAT1 STOM STRBP STT3B SYT1 SZRD1 TASP1 TBC1D14
TBC1D4 TBC1D5 TCTN3 TEAD1 THSD4 THSD7A TIGAR TIMCC TIMP1 TIPARP TLE1 TM7SF3 TM9SF2 TMCC1 TMEM106B TMEM117 TMEM131 TMEM135 TMEM156 TMEM258 TMEM260 TMTC3 TMX3 TNFAIP8 TNFRSF10B
TNFRSF21 TNFSF15 TNKS TNS3 TOP2B TP53I3 TP63 TRERF1 TRIM66 TRIO TRPM7 TSNARE1 TSPAN14 TTC1 TTC7A TTLL6 TUBA1A TYW1B UBB UBE2G2 UBE2H UBE2L3 UBL4A UBN2 USP48
USP9X VGLL4 VIRMA VOPP1 VPS13B VPS13C VPS35L VSIG10 VTI1A WNT7B WWTR1 XPC XRN1 XYLB ZBTB20 ZBTB35 ZDHHC9 ZFAND6 ZFHX3 ZFX ZMAT3 ZNF143 ZNF569 ZYG11B ZZZ3

Down-regulated or lower (500):
ABCC3, ABHD12, ABL2, ABR, ACOT7, ACTG1, ADCY9, ADGRA3, AGO2, AGR2, AHNAK, AKAP12, AKAP9, AKR1B10, AKR1C2, ALDH3A2, ALKBH1, ALKBH5, ANAPC5, ANKRD17, ANLN, AP2B1, APP, ARF4, ARHGAP11B,
ARHGAP26, ARHGAP5, ARHGEF28, ARID1A, ARPC2, ASH1L, ASPM, ATAD2B, ATP1B1, ATP2A2, ATP8B1, ATRAID, ATXN1, AURKA, AVPI1, B4GALT1, BAIAP2L1, BASP1, BAZ1A, BAZ1B, BCL9L, BLTP2, BMPR1A, BPTF, BRCA1,
BRCC3, BRIP1, BSG, C2CD5, CACNA1D, CAMKK2, CAPN7, CAPNS1, CATSPERB, CAVIN1, CCDC88A, CCT4, CD109, CD55, CDC27, CDC42EP4, CDK12, CDS2, CENPF, CENPP, CEP112, CEP126, CEP128, CEP350, CFH,
CHD1, CLASP1, CLIP1, CLIP2, CLSTN1, CNKSR3, CNOT1, CNOT4, CNTN1, CNTNAP3B, COA1, CPT1A, CREM, CRIM1, CSDE1, CSE1L, CSGALNACT1, CSNK2A2, CSPP1, CTBP2, CTCF, CTDSPL2, CUX1, CYRIB, DAPK1,
DCAF10, DCAF5, DCAF7, DDX46, DEAF1, DENND1A, DGKH, DHRS7B, DIAPH1, DIAPH2, DIAPH3, DIP2B, DLGAP3, DNAJC22, DNAJC5, DNMT1, DOCK1, DOCK5, DSG2, DST, DYM, DZIP1, ECT2, EFNA5, EGFR,
EHBP1, EIF3B, EIF5B, ELF2, ELP4, EML4, ENOSF1, EPRS1, EPS8, ERBB3, ERC1, ERRFI1, ETV4, EXOC2, EXT1, EYA3, EZR, FAF1, FAF2, FAM168A, FANCD2, FANCI, FBXL17, FBXO17, FBXO42,
FCGBP, FGA, FGFR1, FGG, FN1, FOSL1, FOXK1, FOXP1, FRYL, FTL, GALNT11, GALNT15, GAPDH, GARRE1, GDI2, GFPT1, GLG1, GNPDA1, GOLM1, GOLPH3, GPATCH8, GPBP1, GPRIN3, GPX2, GRAMD1A,
GRAMD1B, GTF3C2, HACD2, HACD3, HDAC8, HDLBP, HGD, HIP1, HIPK3, HNRNPA2B1, HNRNPUL1, HP1BP3, HSPD1, ID1, IGF2BP1, IGF2BP2, IGF2BP3, INVS, IQGAP1, IRS2, ITGAV, ITSN1, JMJD1C, KANK1, KCNT2,
KDM5A, KDM5B, KEAP1, KIAA0232, KIAA1958, KIF11, KIF13B, KIF14, KIF18A, KIF1B, KIF21A, KLHDC10, KLHL22, KNL1, KPNB1, KRT81, KTN1, LAMA5, LAMB1, LAMC1, LARGE1, LARP1, LARP4B, LCOR, LGR4,
LITAF, LOC102724023, LRIF1, LRP10, LSM14A, LTBP4, LUC7L, MACF1, MACROD2, MAP3K14, MAP3K20, MAPK1IP1L, MCM8, MCPH1, MCU, MED13L, MEGF9, MEIS3, MELK, METTL16, MGLL, MGRN1, MIS18BP1, MISP, MKI67,
MKLN1, MON2, MORF4L1, MPHOSPH9, MPRIP, MRTFA, MRTFB, MSN, MTFMT, MTUS1, MUC5AC, MUC5B, MYL6, MYLK, MYO1D, MYO1E, MYO5C, MYO9B, NAP1L4, NCOR1, NCOR2, NDE1, NF1, NFX1, NIPA1,
NOL10, NOP58, NOSTRIN, NR4A2, NRDC, NSD2, NSMCE2, NSRP1, NUFIP2, NUMB, NUP205, NUP62, OFD1, OLA1, OPHN1, P4HB, PACS1, PBX3, PCMTD1, PCSK5, PDE10A, PDE3A, PDE8A, PDE8B, PDS5A,
PER2, PHIP, PI4KA, PIAS1, PICALM, PIGU, PIP5K1A, PITPNA, PKN1, PKP4, PLEKHA6, PLIN3, PLOD2, PLPP1, PM20D1, POLA1, POLK, PON2, POTEF, PPA2, PPIB, PPM1G, PPP2R2A, PRELID2, PREPL,
PRKCA, PRKCE, PRKDC, PRPF3, PRRC2B, PRRC2C, PSIP1, PSMB5, PSMD12, PTCD3, PTGES2, PTGR1, PTK2, PTMS, PTPN12, PTPN9, PTPRK, PTRH2, PUM2, QKI, R3HDM2, RAB1A, RABEP1, RABL6, RAD54L2,
RALY, RAP1B, RAP1GAP2, RAPH1, RASAL2, RBFOX2, RBM33, RBM39, RBM6, RECQL, RFX2, RGS3, RHOA, RHOBTB1, RHOF, RHPN2, RNASE1, RNF115, RNF19A, ROCK1, ROCK2, RPH3AL, RPL23A, RPL29, RPL4,
RPN1, RPS11, RPS17, RPS6, RRBP1, RSPO3, RTTN, SAMD4B, SBF2, SBNO1, SEC23A, SEMA3C, SETBP1, SEZ6L2, SF3B1, SGMS1, SH3D19, SHTN1, SIN3A, SINHCAF, SIPA1L3, SKA2, SKIL, SLC25A43, SLC44A1,
SLTM, SMAD2, SMC1A, SMC4, SMG6, SMIM14, SMOC1, SMURF2, SNAP25, SNRPB, SPAG9, SPATS2, SPRED2, SPTAN1, SRFBP1, SRP54, SRSF4, SSH1, SSH2, ST6GAL2, STRN3, SUZ12, TACC2, TADA2A, TAF1,
TAF2, TANC2, TBC1D22A, TBC1D8, TBL1X, TFPI, TGM2, TGOLN2, THRB, TLK2, TM4SF1, TMEM245, TMEM41B, TMPO, TMSB4X, TMTC2, TNPO1, TNRC18, TOP2A, TOP6BL, TOPBP1, TOR1AIP2, TPI1, TPM3, TPM4,
TPR, TPT1, TPX2, TRA2A, TRIM33, TRPC4AP, TSC2, TUBD1, TXN2, UBE2D2, UBE2E1, UBE2K, UBE2R2, UBE3C, UBE3D, UBR1, UBR5, UGDH, UHRF2, UNK, USP14, USP3, USP32, USP34, USP8,
VASP, VCL, WDPCP, WDR26, WDR43, WDR44, WDR62, WNK1, WWOX, XPO1, XPO7, XRCC6, YWHAE, YWHAQ, YWHAZ, YY1, ZBTB1, ZBTB38, ZCCHC7, ZFP64, ZNF207, ZNF638, ZNF644, ZNF652, ZSWIM6
